Organism: Homo sapiens
Source: Enrichr library LINCS L1000 Chem Pert
Set type: genes differentially expressed after treatment with a drug or compound
Resource: https://clue.io/

Up-regulated or higher (74):
- AHR (aryl hydrocarbon receptor)
- AKR1C2 (aldo-keto reductase family 1 member C2)
- APOE (apolipoprotein E)
- ASRGL1 (asparaginase and isoaspartyl peptidase 1)
- BCR (BCR activator of RhoGEF and GTPase)
- BUB1 (BUB1 mitotic checkpoint serine/threonine kinase)
- C2CD5 (C2 calcium dependent domain containing 5)
- C5 (complement C5)
- CACNA2D2 (calcium voltage-gated channel auxiliary subunit alpha2delta 2)
- CALM1 (calmodulin 1)
- CAV2 (caveolin 2)
- CAV3 (caveolin 3)
- CCL25 (C-C motif chemokine ligand 25)
- CDC40 (cell division cycle 40)
- CDH3 (cadherin 3)
- CDHR1 (cadherin related family member 1)
- CEP76 (centrosomal protein 76)
- CEP83 (centrosomal protein 83)
- CFP (complement factor properdin)
- CHRNA9 (cholinergic receptor nicotinic alpha 9 subunit)
- COL1A1 (collagen type I alpha 1 chain)
- COPS7A (COP9 signalosome subunit 7A)
- CRADD (CARD and death domain containing adaptor protein)
- CRAT (carnitine O-acetyltransferase)
- CYP1A2 (cytochrome P450 family 1 subfamily A member 2)
- DCAF10 (DDB1 and CUL4 associated factor 10)
- DENND2D (DENN domain containing 2D)
- DHRS7 (dehydrogenase/reductase 7)
- DMRT1 (doublesex and mab-3 related transcription factor 1)
- DNMT3L (DNA methyltransferase 3 like)
- DSG1 (desmoglein 1)
- DTX3 (deltex E3 ubiquitin ligase 3)
- EDEM3 (ER degradation enhancing alpha-mannosidase like protein 3)
- ERLIN1 (ER lipid raft associated 1)
- ESR2 (estrogen receptor 2)
- ETV2 (ETS variant transcription factor 2)
- EZH1 (enhancer of zeste 1 polycomb repressive complex 2 subunit)
- GATD3 (glutamine amidotransferase class 1 domain containing 3)
- GCFC2 (GC-rich sequence DNA-binding factor 2)
- GTSE1 (G2 and S-phase expressed 1)
- HDAC6 (histone deacetylase 6)
- HFE (homeostatic iron regulator)
- HNF4A (hepatocyte nuclear factor 4 alpha)
- HS2ST1 (heparan sulfate 2-O-sulfotransferase 1)
- HSD17B11 (hydroxysteroid 17-beta dehydrogenase 11)
- JUN (Jun proto-oncogene, AP-1 transcription factor subunit)
- KLHDC2 (kelch domain containing 2)
- LINC03124 (long independently transcribed non-coding RNA 3124)
- MAIP1 (matrix AAA peptidase interacting protein 1)
- MPIG6B (megakaryocyte and platelet inhibitory receptor G6b)
- NQO2 (N-ribosyldihydronicotinamide:quinone dehydrogenase 2)
- NUDT7 (nudix hydrolase 7)
- OAT (ornithine aminotransferase)
- PCK2 (phosphoenolpyruvate carboxykinase 2, mitochondrial)
- PHKB (phosphorylase kinase regulatory subunit beta)
- PLXNA1 (plexin A1)
- PMM2 (phosphomannomutase 2)
- PPARG (peroxisome proliferator activated receptor gamma)
- PRKAG2 (protein kinase AMP-activated non-catalytic subunit gamma 2)
- PTK2B (protein tyrosine kinase 2 beta)
- PYGL (glycogen phosphorylase L)
- RFPL2 (ret finger protein like 2)
- RFX1 (regulatory factor X1)
- RPA2 (replication protein A2)
- SDHAF3 (succinate dehydrogenase complex assembly factor 3)
- SH3BP5 (SH3 domain binding protein 5)
- SYK (spleen associated tyrosine kinase)
- SYNGR3 (synaptogyrin 3)
- TAX1BP1 (Tax1 binding protein 1)
- THAP11 (THAP domain containing 11)
- TIGAR (TP53 induced glycolysis regulatory phosphatase)
- TRAPPC3 (trafficking protein particle complex subunit 3)
- TRIM13 (tripartite motif containing 13)
- VWA7 (von Willebrand factor A domain containing 7)

Down-regulated or lower (211):
CADM4, SACK1E, AFF1, ADCK2, FRAT2, FUBP1, CNTNAP1, DEGS1, BMAL1, WASF3, CACNG1, ADAM5, FOLH1, COX7A2, CETP, FXYD3, CD164, GPM6A, H2AC4, ARMCX5, H2BC5, PRKACA, CNIH1, BACH1, APAF1,
ASTN1, GMIP, FUT2, CLEC5A, FLJ42627, CALHM2, COL5A1, FBXW4P1, TRAM2, C19orf53, CES3, NENF, ANKHD1, HROB, IARS2, ANO10, FBXO5, AKR1C1, GLRX, PAFAH1B3, DNASE2, TGFBR2, CEP85, DUSP3, TIMM17B,
H2AC8, ARSB, ANKRD2, CDKL3, APMAP, LHCGR, CIAO3, ADAMTS2, ASB1, BABAM2, IPO9, OXCT1, NPR2, EGFR, YKT6, PCMT1, ARHGDIB, NR4A3, GUCY1A2, APRT, AMH, AADAC, CXCL1, JMJD6, LDAH,
CNOT4, NTRK2, BCL2, TRAPPC6A, ALOX12B, COL4A6, GPRASP3, KIR2DS5, DNAAF1, TMEM230, ARMC8, RETREG2, DSP, TIMM10B, ALOX12, EIF4EBP1, LAMA3, DYNC1H1, PNMT, ATP5MJ, ELMO1, IER3IP1, ARL6IP4, ALAD, GK,
ZC2HC1C, FRAT1, ATRX, HLA-DRA, COX6A1, ATP6V1D, ACTA1, ACOT13, COMT, ALOX5, ZSCAN18, ARHGAP26, DNAJC1, GPR161, APPBP2, HPCA, SHC1, DBN1, APOA1, BAD, HNRNPC, GFI1B, ATP8B4, MACF1, SPAG7,
GPATCH3, STAT5B, CHRNA4, GNAS, GNB3, AHCYL2, POP4, ADCY1, AXIN1, CDH2, BZW1, GAS7, ARAP3, BTD, CMAS, BCL6, CLDN11, AP4S1, ANKRD12, PPP1R13B, COX5B, LSR, CD47, CLTC, CSGALNACT2,
IQGAP1, CRISP3, FLAD1, ADGRA2, ASNS, RPL39L, ACTB, ALDH6A1, PATJ, CHD9, DCAKD, CNTLN, CALR, TENT4A, ELK4, CFLAR, KIFBP, GABRG2, DAXX, ANXA5, GPX7, PEX11A, CDC14B, DDOST, SATB1,
CDC27, ATP6V0A2, CDH18, H2AC6, AMBRA1, CYP2C9, CDKN2D, AMD1, EED, AAK1, ACTR5, RRN3, CLEC16A, GML, C7, LRRC41, CDC16, IKBKE, CRYBB1, NRIP3, HOXC4, DLX4, ADGRE3, NRP1, COL11A2,
FGFR2, CDC42EP3, ENPP1, GPLD1, CDKL5, CRK, FGFR1, AKT1, RPN1, MBTPS1, ARL1

Set: CPC006 HCC515 24H-rottlerin ncgc00025228-11-9.68
